Organism: Homo sapiens
Source: Harmonizome dataset Carcinogenome Chemical Perturbation Carcinogenicity Signatures
Set type: small molecule perturbation
Association: gene-small molecule perturbation associations by differential expression of gene following small molecule perturbation
Measurement: gene expression by L1000 assay

Increased expression (31):
P4HTM PPP1R13B LCN2 SNAP25 BACE2 CCL2 HDGFL3 SMARCD2 MICALL1 PRKCH ARPP19 PLSCR3 GPATCH8 MTERF3 JADE2 WDR47 BIRC2 PTGS2 ARID4B SLFN12 MAP4K3 MCFD2 CHN1 MAP7D1 BZW2
HEATR3 IKZF1 CRELD2 CLEC16A GRB10 NFIL3

Decreased expression (33):
GNAS, USP6NL, LDHD, CCNB1, RFC2, TWF2, RAI14, TCEAL4, RBM34, HEATR1, TLCD3A, CITED1, POLR3C, SNTG1, SLC13A4, LRRTM2, CRCP, UBL5, MTREX, SHOX, TP53, HOXD11, OSTF1, PDHA2, RPS6KA6,
ADGRB3, ARPC4-TTLL3, EXOC2, MAGEL2, SLITRK3, DNASE2, KRTAP1-1, CD44

Gene set: CRCGN011_HEPG2_24H:A08
picloram, technical grade 20.5 um perturbation at 24 h in HEPG2 (Carcinogenome)
